Set: methamphetamine 10836 mouse GSE30305 sample 2614
Species: Mus musculus
Database: Enrichr library Drug Perturbations from GEO
Study: GSE30305
Set type: genes differentially expressed after treatment with a drug or compound
Resource: http://www.ncbi.nlm.nih.gov/geo/

Up-regulated or higher (489):
Cyfip2, Trmt6, Necab1, Pmch, Rnf115, Nupr1, Idh3a, Prl, Trarg1, Npdc1, Eif4e, Zfp322a, Fig4, Sptssa, Morn2, Oxt, Pcmtd2, Ifitm3, Rhbdl2, Hspb6, P2ry12, Me1, Tomm70a, Rack1, Zfp607a,
Paip2, Apcdd1, Cmc2, Nt5e, Uqcc6, Swi5, Sfr1, Pcna, Phyhipl, Tanc1, Cox11, Skp1, Gm2897, Ndufb10, Ndufaf5, Smc3, Actr6, Acer2, Pgrmc1, Atp6v1a, Gh, Egr4, Lrp1, Snx5, Ube2i,
Pcdhb6, Kctd12, Zbed4, Gatm, Snapc1, Arhgap33, Kpnb1, Snai3, 4732423E21Rik, Pik3r4, Ndufb4, Pwp1, Nkx2-1, Acadsb, Map3k4, Mctp1, Rbm14, Agt, Fh1, Gdi2, Ptprb, Erbin, Nlgn1, Ftl1, Efnb2,
S100a10, Arpc2, Erich5, Kctd3, Jam3, Ramp2, Galnt14, Gal, Ntrk2, Paics, Coch, Rgs14, Sucla2, Nono, Bcas2, Bmyc, Lyz2, Rpl18a, Cacybp, Ifrd1, Cryzl1, Cpeb2, Pcnp, Nudt3, Cct2,
Txndc12, Atp5me, Atp5f1e, mt-Co2, Arnt2, Arcn1, Micu3, 0610009L18Rik, B4galt4, 4933411G06Rik, Hspa5, C4a, Ywhae, Npc2, Slc37a4, Smu1, Noct, Zxda, S100b, Mrpl52, Trappc2b, Tmem131l, Rab34, Pom121, Rps12-ps24,
Calml4, Txnrd1, Gmfb, Ddx3x, Hrh3, Slirp, Sox2, Arf4, Cript, Pgam1, Cct7, Plin4, Enpp2, Sparc, Mccc1, Meis2, Morf4l1b, Bst2, Zfhx4, Foxg1, Cd52, Vbp1, Hspe1, Rer1, H1f0,
Tmed10-ps, Cirbp, Lcn2, Grk2, Ndufb5, Aldh6a1, Las1l, Gramd4, Ube2z, Nr1d2, Ffar3, Nap1l3, Mpeg1, Kcna4, Dbp, Plekha3, Btbd10, Tubb2a, Rai2, Cdc42se2, Trp53inp1, Serpina3n, Bkgd, Nop53, Eif3h,
Dcaf11, H3f5, Sparcl1, Creb3, Xdh, Rdx, Rspry1, Ptgs1, Rrp8, Pcp4, Gabarapl2, Rpl22l1, Gclc, Lhfpl5, Nrip1, Gm5069, Abcd3, Slc3a2, Tppp, Retreg2, Gpr83, mt-Nd4l, Trrap, Utp15, Dynlt3,
H2-K1, Rps3a1, Rwdd4a, Idh2, Bag5, Gkap1, Rgma, Lamb1, Gata2, mt-Atp6, Mrps15, Dlk1, Smarca5, Spon1, Mdh1, Nampt, Myh14, Cpsf3, Smim3, Gfap, Coq2, Spc24, Lgals3bp, Slc12a5, 2300009A05Rik,
Slc7a6os, Pdcd5, Hif3a, Sec11c, Emc7, Tspan13, Zfp687, Pin4, Sprr2a1, Gap43, Ube2j1, Gtf2e2, Srgn, Zfp280c, Cyp1b1, Ccng2, Wnk2, Aifm1, Ddx50, Evl, Tial1, Gnl2, Nol7, Zfand6, Dnaja2,
Bcap31, Ndufb2, Dio2, Gopc, Sdhd, Mrpl20, Tshb, Cox7a2, Vps26b, Ptges3, Tjp1, Tsc1, Chmp2a, Hadhb, Vhl, Lhb, Sult1a1, Hmgn2, Psmc6, Abhd17c, Tmem176b, Hcrt, Rec8, Dzank1, Samd8,
Rad21, Ano2, Tmem184c, Gpd2, Sulf2, Th, Ctss, Isg15, Clta, Ttc9, Map2k1, Kcna5, Tmed2, Ndufa5, Selenop, Tm7sf3, Magohb, Tzmp1, Vapa, Lysmd2, Taf9, Cd53, Rsu1, Calm2, Ppp1cc,
Rab9, Cartpt, Zbtb8os, Actr8, Trim59, Ttr, Ifi27l2a, C8b, Pabpc1, Eif4b, Atp5f1a, Huwe1, Rps3, 2310010J17Rik, Inmt, Per1, Chchd7, Rraga, Ubac1, Kpna3, Ptpra, Slc35d3, Hnrnpd, Jak1, Hectd1,
Ndufc2, Notch1, Pafah1b1, Timp1, Laptm4b, Spp1, Septin7, Ptpn1, Mat2a, Scfd1, St13, Psmd6, Rasgrp2, Lmbr1, Txn1, Fam13a, Prmt8, Klf2, Nsg1, Pdyn, Mgp, Higd1a, Vps4b, Phf20, Ppp1r14a,
Mrpl13, Ppp6r3, Ist1, Dnajb4, Nkiras1, Tmem14a, Slc71a2, Nt5c, Phf12, Snx1, Ndrg4, Adam9, Zkscan3, Eci2, Cox7b, Polr2g, Pomc, Il22ra1, Rasgef1a, Bex1, Klhl13, Aldh1a1, Phyhip, Hexb, Ciart,
Slc23a2, Tbc1d19, Wfs1, Epm2aip1, Dnajb9, Ints8, Pla2g7, Psmd12, Pmpcb, Nop14, Tuba1a, Idi1, Scaf8, Hnrnpa2b1, Prpsap2, Cdc123, Lpgat1, Pecr, Fam131a, Asb11, Eef1b2, Spcs2, Ifit3, Lypla1, Spink8,
Eid1, Sugt1, Slc30a4, Atrnl1, Slc25a4, Cetn2, Hsp90aa1, Ddt, Top2b, Tmem203, Rbp4, Tatdn3, Impa1, Wdr89, Otud6b, Gpm6b, R3hdm2, Snx3, Plek, Trim35, Bptf, Trpc4, Lrrc4c, Penk, Kti12,
Vim, Mxi1, Atp5mk, Pam, Osbpl11, Srp72, Tspyl4, Dyrk1a, Hprt1, Kifbp, Tbc1d8, Cfap20, Gm4997, Pdf, Chmp5, Etnppl, Selenok, Ywhaz, Hnrnpdl, mt-Nd6, Eif3c, Sarnp, Arfgef2, Wdr73, Gm7609,
Stmn1, Lrrn2, Cga, Gm4832, Mt2, Shb, Eif4g2, Gorab, Nudcd2, Lyset, Mapre3, St18, Mrpl39, Dld, Klhl2, Glul, Slc6a3, Oasl2, Tdg-ps2, Traf7, Ndufb9, Eapp, Tpt1, Nfu1, Agpat3,
Cct5, Jcad, Washc5, Eno1b, Lin7c, Cycs, Ndufaf2, Pramel4, Tuba3b, Pcdhb17, Sec14l2, Tspan3, Ube2n, Psmd14

Down-regulated or lower (111):
2900027M19Rik 2900060B14Rik 3830612M24 Grp 9130024F11Rik 9330159N05Rik A330102I10Rik Adcyap1 Adgra1 Adora2a Bfsp2 C1ql2 C330006P03Rik Ca12 Cacng2 Calb2 Calr Catsperz Cbln1 Cckbr Ccn2 Ccnd1 Cdhr1 Chst8 Cldn5
Clspn Cnih3 Col5a1 Cpne4 Cpne9 Cpsf2 Crtac1 D930007N19Rik Edn1 Egr2 Enc1 Etv5 Fezf2 Fos Galnt9 Gbx2 Gpr22 Gpr68 Homer2 Hs3st1 Htr1d Ildr2 Ipcef1 Jun Khdrbs3
Mapk11 Mas1 Medag Mmp14 Mpped1 Myadm Myl4 Ncald Neu2 Neurod2 Nmbr Arc Nos1ap Nptx1 Nr4a2 Nrn1 Ntng1 Nwd2 Olfm1 Olfml2b Omp Opn1mw Pianp Pisd-ps1 Pisd-ps3
Prrt1 Prss12 Ptprt Ptprv Ramp3 Rasgef1c Rasl10a Cck Rn18s Rprm Slc17a6 Slc17a7 Slc26a4 Slc30a3 Slc6a12 Slc6a13 Sostdc1 Sowahb Sstr2 Stx1a Sv2b Syt13 Tafa1 Tbr1 Tmem108
Tmem178 Tmem200a Tnnc1 Tnnt1 Tshz3 Ube2ql1 Unc13b Vegfc Vsnl1 Vxn Zyx
